Organism: Mus musculus
Source: Enrichr library RNAseq Automatic GEO Signatures Mouse
Set type: genes differentially expressed between conditions of a GEO RNA-seq study

Up-regulated or higher (250):
Abca1 Abcc3 Abcg3 Acot1 Adgre4 Aebp1 Ahnak Alcam Anks4b Antxr2 Aopep Aph1c Apobec1 Arg2 Arhgap19 Arhgap22 Arhgap24 Arl4c Arrdc2 Arrdc3 Atp2b1 Axl Bco2 Bhlhe40 Bmf
Btg1 Ccl6 Ccl8 Ccn2 Ccr1 Ccr2 Ccr5 Cd14 Cd164 Cd28 Cd300a Cd300lb Cd300lf Cd33 Cd44 Cd5l Cd80 Cd83 Cd86 Cd93 Cfb Chil3 Clec5a Cmklr1 Col1a2
Col5a2 Col6a2 Col6a3 Creg1 Cryab Csf1r Csf2rb Csf2rb2 Ctla2a Ctla2b Ctsh Ctss Cxcl16 Cxcr4 Cyp1b1 Cyp27a1 Cytip D830030K20Rik Dab2 Dcn Dcstamp Dhrs3 Dnajb9 Dpys Ednrb
Eif3s6-ps4 Emc2 Entpd1 Etv3 Ext1 Ezr F13a1 Fbxl20 Fbxo32 Fcgr2b Fcgr3 Flvcr1 Fzd7 Gab1 Galc Ganc Gbp9 Glul Gm2a Gm8276 Gnpda1 Gpr162 Gpr35 Gpr65 Gstt2
Gvin3 H2-Eb1 H2-Q6 H2bc24 Hacd4 Hfe Hmgb2 Hpse Hsd17b11 Ifi205 Ifnar2 Ifngr1 Igf1r Il13ra1 Il17ra Il18bp Il6st Irf1 Kctd12b L3mbtl3 Laptm4b Lilrb4b Lipa Lpar6 Lpcat2
Lsp1 Ltf Ly6a Ly6c2 Ly6e Ly86 Man2a1 Map2k3 Mefv Mertk Mical1 Mmp27 Mmp8 Mr1 Mrc1 Mtss1 Nabp1 Ncapg2 Nceh1 Ncoa4 Nek6 Nfkbie Ngp Nhlrc3 Nlrp1b
Nlrp1c-ps Nlrp3 Nrp1 Nxpe1-ps Nxpe4 Nxpe5 P2rx7 P2ry14 Pag1 Pax5 Pbxip1 Pcmtd2 Pcyox1 Peli2 Pf4 Pgap1 Pla2g7 Plac8 Plau Plin2 Plxnc1 Pnpla7 Ppp1r10 Prdm1 Ptafr
Ptger4 Ptgs1 Ptpro Rab7b Rasa3 Rcbtb2 Rell1 Reps2 Retreg1 Retreg3 Rgs1 Rgs2 Rida Rims2 Rnase4 Rnasel Rnf150 Rpl30-ps8 Rragd Rspo2 Rundc3b S100a8 S100a9 S1pr1 Sash1
Scarb2 Sdc4 Selenop Sema4d Serinc5 Serpinb6a Serpine1 Spp1 Sidt2 Slc26a11 Slc29a3 Slc30a1 Slc40a1 Slc43a2 Slc9a7 Slc9a9 Slfn4 Snx29 Soat1 Sqle Srgn St6gal1 Tent5c Tfec Tgoln1
Thbs1 Timp3 Tlr13 Tlr7 Tlr8 Tmem154 Tmem37 Tmem87b Tnc Tnfrsf23 Tnfrsf26 Trav13-4-dv7 Trem2 Trf Tut4 Vav3 Vcam1 Wwp1 Xylt1 Zbtb38 Zdhhc14 Zfp36l1 Zfp606 Zfp608 Zkscan17

Down-regulated or lower (250):
Stau2, Clmp, Acp5, Asns, Abracl, Hk2, Nupr1, Cpq, Bmp1, Siglece, Ak4, Morc4, Nme1, Rnf19a, Herpud1, Tes, Tnfrsf14, Slc35g1, Etv5, Acot7, Mars1, Arhgap4, Ms4a6d, Ugt1a6b, Il10,
Dstn, Fgf11, Sipa1l1, Stip1, Lima1, Pkp4, Pim2, Tbc1d31, Psrc1, Cd244a, Farp2, Spn, Slc13a3, Ugdh, Gpr18, Camkk1, Lst1, Psme2, Batf, Vcl, Gnb1, Fcrl5, Flna, Fam174b, Sez6l2,
Nhs, Myo1e, Azin1, Mecr, Tagap, Mmp9, Trappc2, Cp, Sars1, Myo15b, Atp6v1c1, Atf4, Grk3, Gm6430, Cd300e, Abcc4, Prune2, Eps8l1, Mid1, Isg15, Cemip2, Iars1, Rapgef1, Arhgdib, Slc6a12,
Gpd2, Arap2, Cnksr3, Inpp5b, GM21962, Kif3c, Vill, Fyn, Lacc1, Sh2d1b1, Igtp, Tmtc4, Rasgrp1, Slc38a2, Cd52, Mid1-ps1, Tmem176a, Slc7a5, Aldh1l2, Gria3, Akr1b8, Tlr1, Nrxn2, Bmerb1, Chac1,
Cd72, Sms, Vldlr, Atic, Cd274, D630045J12Rik, Fcrl2, Ccl4, Pfkfb3, Aars1, Hgsnat, Ltb, Prep, Siah2, Irag2, Itsn1, Tubb5, Gars1, Slamf9, Mras, Slc7a1, Kcna2, Lcn2, Mthfd2, Hcls1,
Denr, Tmed2b, Ybx3, Ptprm, Apbb1ip, Rac2, Egln3, Ccl3, Itgam, Ran, Usp18, Gm9742, Oxct1, Enpp2, Ifitm7, Spib, Gas7, Bcl2a1a, Trp53rka, Slc1a4, Itgal, Mt2, Hacd2, Sema7a, Eml6,
Ppic, Phgdh, Septin11, Sos1, Cyfip1, Rapgef2, Stard5, Ranbp1, Yars1, Pitpnc1, Trim2, Set, Arhgap26, Igf2bp2, Fabp3, Prmt1, Marco, Cfl1, Nfkbiz, Rims3, Prickle1, Rapgef5, Slpi, Adgrg6, Adk,
Psat1, BC035044, Prkcb, Rpl30, 1700025G04Rik, Kalrn, Rhoq, Wdfy3, Tmem176b, Flvcr2, Cfap74, Slco4a1, Adgre5, Ankrd33b, Sdc2, Blnk, Rab38, Pgap2, Hip1r, Igsf9, Vav1, Manf, Arhgap21, Ascl2, Aldh18a1,
Il2ra, Elmo1, Zmat3, Vps13b, Mtdh, Ago1, Myo1b, Cd300ld5, Sla, Dst, Crim1, Hspa8, Bcl11a, Epha4, Rtl5, Raver2, Wdr1, Afdn, Rab31, Tuba1b, Pgbd5, Bcat2, Atpsckmt, Ptpn6, Tnpo2,
Pecam1, Ms4a6c, Lrrc20, Parp1, Cars1, Ndrg1, Ighm, Calm3, Pip4k2b, Acsl5, Ptges, Ttc21a, Ndc1, Chdh, Hck, Cd209f, Vti1a, Cdk19, Tmc3, Fzd6, Rap1gap2, Mtr, Gpr31b, Tspan3, Prkaa2

Gene set: Elevated Gene-1 Aeg-1 Bmdm GSE107691 1
Study: GSE107691
